Lomofungin
Homo sapiens, Enrichr library LINCS L1000 Chem Pert Consensus Sigs

Set type: genes differentially expressed after treatment with a drug or compound
Resource: https://maayanlab.cloud/sigcom-lincs/#/Download

Up-regulated or higher (245):
CDO1, LDHB, CRYBG1, FRS2, CLCN4, MECOM, SPAG5, COQ8A, RALA, GALNT3, RELN, CIAO3, MT1X, SATB1, NSG1, SYT1, ARHGAP44, GDPD3, IL6, CAV1, KCTD5, EREG, YWHAB, CRELD2, GSTM3,
NEDD9, CHAC1, SF3A2, YTHDF1, DHRS7, CARD10, PPARD, PGAP3, NFKBIB, EFCAB14, AQP9, HTR3A, ICAM2, GPRC5A, HTATIP2, S100A12, MT1E, CTNNAL1, SLC33A1, NKX3-1, SEMA5A, DPH2, MME, RAB21, GTPBP2,
MT1H, RTN4, DENND1B, NOSIP, HNRNPH1, PAGE4, CNN3, SCUBE2, FCHO1, MAPK13, MTMR14, KCTD12, RUBCN, KLF11, GULP1, NCK1, TMEM50B, SUN2, CLIC5, RRAGC, ARL4A, NMT1, ACSL5, GNAS, GPRC5B,
KCNN4, SRRM1, PLAAT3, MORC3, INA, DACH1, PLBD1, PCK1, PLLP, GDPD5, GALNT12, CHN1, CHST2, MAN2A1, LAMC2, PRKCA, ASNS, PRKAR2B, CST3, ZSCAN16, RELA, RAI2, APOBEC3B, ITGA6, CELF2,
UPP1, EDNRB, EXT1, STXBP6, PDIA3, CHD7, KCTD14, TIMP4, HEATR1, MT1HL1, ELK3, PEA15, NAT1, CDC42SE1, RBM34, RNF167, MT1G, ARMCX1, MICALL1, CBR3, GBP2, MT1F, CAV2, PPP1R14B, TUBB6,
WDR7, ANXA1, DUSP5, CDK14, KANK1, S100A6, CYP1A1, CHRM3, PPP2R3C, CD320, SLC39A4, EMP1, PCDH9, SYNE2, IL1RN, CA4, CCND3, CLU, MAMLD1, TNNC1, FABP4, TSPAN12, PGRMC2, SLC39A6, CHRDL1,
ETV1, ZNF217, RADX, SLC35F2, PPARG, TMSB15A, DYNC1I1, SMNDC1, ADIRF, EP300, TMEM100, NECTIN3, COTL1, OLFM4, PTK6, HSPA2, BASP1, BCAT1, GGH, REG1B, CCNE2, AP5M1, RBKS, JADE3, ATP2B1,
RNF111, PRKCZ, ZFAND6, NDRG1, G0S2, FXYD6, IL1R1, SEL1L3, CAST, FABP1, CCNA1, CACYBP, LGR5, TLE4, L1TD1, SERPINE2, FKBP11, PDZD2, CDR2L, PSAT1, ELOVL5, CDK6, PPP3CA, TRIB2, IFI16,
MT1M, EVL, FOLR1, CXCL3, AKR1B1, KLHL24, LPL, SOX17, DMBT1, TSC22D2, ATG3, GPC4, PYROXD1, ZNF586, SH3BGRL3, SDF2L1, ETV5, THBD, COL5A2, EHD4, HDAC9, ANKRD28, IL6R, ACKR3, REG1A,
LEFTY1, RAPGEF2, PLS1, CLIC3, GAREM1, PENK, LANCL2, MAP4K4, TRAPPC3, REG3A, LYST, SLC7A1, FADS3, SIKE1, GATM, CAPN2, STATH, FKBP1B, SLCO4A1, TUBA4A

Down-regulated or lower (247):
ABCG2, ACTA2, ADD3, ADK, ADRB2, AGL, AGT, AHR, AK1, ALOX15B, ALOX5AP, AMDHD2, ANG, ANXA4, APOC1, ASCL1, ASXL2, ATP2B4, ATP6V1D, AUTS2, BBOX1, BCL2, BLVRB, C1QA, C1QB,
C3, C3AR1, CA12, CA9, CACNB2, CCL20, CCL4, CCN2, CD14, CD163, CD59, CD96, CD99, CDH11, CEACAM5, CETN2, CFB, CFDP1, CHI3L1, CHPT1, CIB1, CLCA2, CLDN8, COG7, COL11A1,
COL4A5, COL4A6, CORO1A, CP, CREM, CRIP2, CRLF1, CTSB, CX3CL1, CXCL12, CXCL14, DDR2, DDX17, DHCR24, DHRS3, DIPK1A, DKK1, DLD, DNAJC12, DSP, DSTN, DYNC1LI2, DYNLT3, DYRK3, ECI1,
EFHC1, EGF, ELOB, F12, FAIM, FAM162A, FCGBP, FCMR, FGA, FGB, FGG, FKBP14, FOXA1, FZD6, GABRE, GABRP, GLRX5, GLT8D1, GNA15, GOLGB1, GPI, GRAMD4, GSTA4, HBB, HERPUD1,
HMGB3, HOXB2, HOXB6, HOXC4, HOXC6, HPGD, HPRT1, HSBP1, HSD17B6, HSPA4L, IARS2, IDH2, IFI44, IFI44L, IFI6, IFIT1, IFITM1, IGFBP2, IGFBP3, IGFBP4, IKBKE, INSR, ITIH2, JPT2, KCNE4,
KRT18, KRT19, KYNU, LAMB2, LCP1, LGALS3BP, LMO3, LPAR6, LRIG1, LTBP1, LXN, LY6E, MAN1A1, MB, MED24, MEIS2, MGP, MINDY1, MIPEP, MMP11, MRPL57, MRPS16, MRPS28, MSMB, MST1,
NCAM1, NCKAP1L, NDUFAB1, NDUFC1, NFASC, NGRN, NHERF1, NPIPA1, NPIPB3, NPY, NPY1R, NQO1, NTRK2, OAS1, ODC1, P3H2, PAF1, PDCD6, PDS5A, PDZK1IP1, PDZRN3, PEX3, PIH1D1, PITX1, PLAC8,
PLPP3, PNMA1, POGLUT2, POLR2I, POSTN, PPP1R3C, PRDX2, PRDX6, PSMD10, PTPN13, PTPRCAP, PTPRN2, PUF60, RAB20, RAD51C, RAMP1, RANBP1, RAPGEF5, RARRES1, RCBTB2, RGS1, RGS10, RHOA, RNF139, RNF19A,
S100A8, S100P, SAMSN1, SAT1, SCD5, SCML1, SDC1, SELENBP1, SELENOP, SERPINA1, SERPINB3, SERPINB4, SFRP4, SH3TC1, SIAH2, SINHCAF, SIRT3, SIX2, SLC1A1, SLPI, SOHLH2, SORL1, SOX11, SPAG1, SPAG16,
SREBF1, STAB1, STIMATE, SULF1, SULT1A1, TARP, TBXA2R, TBXAS1, TCEA2, TFAP2C, TFDP1, TFF3, TFRC, TM2D1, TM4SF1, TMEM231, TRPS1, TUBB2A, TYROBP, VSIG4, WASF3, WLS
